Silenced gene: EPB41L1
Species: Homo sapiens
Database: CM4AI KOLF21J CRISPRi Gene Perturbation Atlas, Harmonizome

Up-regulated genes (232):
A1CF, ACAP2, ACSL6, ACSM5, ACTRT3, ADAMDEC1, ADCY4, ALLC, ANGPT4, ANXA4, APOB, APOBEC3H, ARGFX, ARL13A, ASB2, ASCL1, ASPSCR1, ATG14, B3GALT1, BATF, BCL6B, BPIFC, BTNL8, C10orf67, C11orf16,
C11orf98, C16orf78, C1orf115, C5orf58, C9, CABP4, CACNA2D1, CAMK4, CAPN14, CATSPERT, CATSPERZ, CCR9, CD48, CD6, CD96, CDH12, CEACAM21, CEBPA, CELA2B, CELSR1, CEMIP, CFAP119, CFAP97D2, CFDP1, CHRDL2,
CHRFAM7A, CLIC5, CLIP2, COL7A1, COL8A2, CPLX4, CRIP1, CSN2, CSNK1G1, CSTL1, CTXN2, CXCL14, CXCR4, DEFB134, DHH, DNAJC28, DNASE2B, DPEP2, DUOXA1, DUSP29, EBF4, EBLN2, ECI2, EFCAB3, EIF3CL,
EVC2, F2, FAM181B, FATE1, FNDC5, GARIN1A, GCKR, GFRAL, GJA5, GOLGA8J, GPR179, GPR183, GRAMD1A, GRAPL, GRIA4, GSTT2B, HECTD2, HELLS, HNRNPC, IGFBP3, IGFL2, IL37, ING4, ISL1, ITGAD,
ITGAM, ITK, IZUMO4, KBTBD3, KCNK6, KDM1B, KIAA1755, KIFC2, KLHL35, KRTAP5-10, LAIR1, LAMB3, LAMP2, LHFPL2, LOC102724877, LOC124903372, LOXL3, LRRTM2, LTB4R2, LTC4S, MACF1, MCHR1, MLN, MMP3, MORN5,
MS4A13, MS4A4A, MSANTD1, MSANTD2, MUC5B, MYH1, NBEA, NODAL, NPHS2, NPIPB15, NRXN3, NXPE2, OPRM1, OPTC, OR10A2, OR13A1, OR2AJ1, OR7C1, P2RY13, PADI4, PCDHA11, PCDHA4, PCDHA6, PCDHB12, PEAR1,
PHF12, PLAGL1, PLXNA4, PNMA8C, POF1B, PPP1R3G, PRAP1, PRG2, PRR36, PSME3IP1, PTCRA, PTEN, PTPN22, PTPRQ, PUDP, PVRIG, QPCTL, RAX, REN, RGS8, RHBDF2, RHBDL3, RINL, RNF187, RNF222,
RPL3L, RSAD2, RSPH1, RSPH10B2, RXFP1, SBSN, SCEL, SCHIP1, SCN7A, SH2D1A, SHISA8, SIGLEC15, SLC2A9, SLC6A18, SLC9A3, SLCO2B1, SLITRK1, SMAD1, SMCO3, SMIM38, SMPD1, SPDYA, SPI1, SPRR2F, SSTR3,
STPG1, STRC, SULT2B1, SYT15B, TAMALIN, TBC1D8B, TDRD10, THTPA, TMEM217, TMEM220, TMEM235, TMPRSS5, TNFAIP3, TRAT1, TRPM5, TSSK1B, TTLL13, TTLL9, TUBA3D, TWIST1, TXLNA, TYW1, VIT, VSX1, VXN,
WNK4, XKR3, XPO5, ZMYND15, ZNF224, ZNF556, ZNF557
